Gene set: Bergenin_NCI-H2347
Species: Homo sapiens
Database: Harmonizome dataset Tahoe Therapeutics Tahoe 100M Perturbation Atlas
Description: Bergenin perturbation in NCI-H2347 cell line (Tahoe Therapeutics)
Set type: drug perturbation
Association: gene-drug perturbation associations by differential expression of gene following drug perturbation
Measurement: gene expression by RNA-seq

Increased expression (100):
HSPA5, HSP90B1, NDRG1, NPM1, NAMPT, ELF3, FAM13A, ELL2, RPS3, RPS2, RPL4, HSPA8, TOP2A, CTNNB1, BHLHE40, PABPC1, GAPDH, RACK1, NFKBIZ, ATP1B1, RPS12, SLC38A1, FTL, CCNL1, FTH1,
ARRDC3, MSN, HMGB2, TAF1D, RPL37A, ANXA1, HSP90AB1, RPL3, PCBP2, EEF2, BRD2, RNF145, TNIP1, MT2A, RPL7, MSMO1, EEF1A1, SGMS2, DDIT4, EIF1, YBX3, PAPOLA, CKAP5, RPS6, HNRNPDL,
NCKAP1, SLC2A3, RPL12, DCBLD2, PPP2R2A, G3BP2, PELI1, RPL11, KTN1, RPLP0, ERRFI1, UPP1, RPS17, UGCG, RPL9, NAP1L1, ATP2B1, HIF1A, RPL32, RPS8, DSCAM, SDC4, ACTG1, H1-4, BNIP3L,
RPL17-C18orf32, RPL27, RPS27A, TXNRD1, APLP2, MAL2, FXR1, STEAP4, RPS23, SET, KHDRBS3, PPP1R2, AREG, DSTN, ATF4, ARL15, STARD4, IPO7, MKI67, NDUFV2, IDS, RNF19A, PDIA6, NPTN, ARL5B

Decreased expression (100):
LPP TMSB10 GRB10 SAMD4A LIMCH1 EXT1 FN1 LMO7 FBXO32 ERBIN IFI27 MBOAT2 FNDC3B IGFBP3 TRIO CCND1 YWHAZ CD2AP IFI16 RNF213 RAI14 ABCA1 PDLIM5 UBE2H TMSB4X
SOX4 PARP14 MICAL3 MAP3K13 VCL ZSWIM6 F3 TPM4 ARID4B MAML2 RBPJ RPL35A ITGA2 MYO6 FBXO34 MSI2 KDM5B FUT8 POTEF EFNA5 BASP1 MX2 SH3KBP1 CTBP2 SEC31A
ITCH VEGFA RALGPS2 RRBP1 TANC2 WSB1 PLSCR1 SMURF1 RCOR1 ZBTB20 PTK2 DDX60 MCU MX1 GNB1 FNIP1 GNAS ARHGAP5 MAP4 MYO1E NF1 PGBD5 ARHGEF3 INPP4B KRT7
BLZF1 NPEPPS KMT2C RAB7A ZFAND3 GOLGB1 IQGAP1 RASAL2 ARHGAP20 CERT1 OSBPL3 IFI6 ASH1L AP3B1 SPATS2L PATJ TIMP2 RAB11FIP1 STRN3 DTNA ETV6 PKM HLA-B RIGI RSF1
